MYC KD HUMAN GSE5823 CREEDSID GENE 139 UP
Homo sapiens, ChEA3 benchmark signatures

Content: genes that go up after a single transcription factor is knocked out, knocked down or overexpressed (GEO study)

Genes (233):
RAB6B, FABP7, NPIPB5, DEFA3, CYP2A13, KLK5, HGF, FLVCR1-DT, ASB4, BAIAP3, SLC46A1, POP5, RPL36, TMEM255B, NKAPL, ZNF468, SAT2, TMSB15A, PSCA, DCAF12L1, AKIRIN2, HSD3B7, CNIH3, TTC1, DNTTIP1,
MED8, LDHB, SPNS1, GHSR, IL10RA, PRB4, DIDO1, DDX3Y, MELK, BACH1, DEGS1, ALDH3B2, WDR64, ARFGAP2, CLSTN2-AS1, TRO, AGRP, MOGAT2, MGMT, MTMR4, FGFBP1, KHDRBS3, AGTR1, CAPN12, USP31,
PDZD11, OLFM2, RBM19, GDAP1L1, MBOAT1, PTGER4, NKRF, CLASRP, NADK2, LIMS2, TMEM183A, BCL3, CAMK4, ATP7A, HAUS3, FKBP7, TGFA, CABLES2, NDUFAF2, DPH6-DT, BATF, SLC5A2, GC, USP24, L3HYPDH,
BMP7, RHOBTB1, GNAZ, TMEM184C, NCF1, CHCHD7, SPI1, PDPR, BEST2, SAP30, HLF, SPRN, WDR83OS, CCNF, ITIH2, ENPP7, LSM6, CDK5R1, TCF4, COMMD4, SCAMP1-AS1, VIPR1, MAP3K8, ZXDA, HILPDA,
SYBU, CHRNE, CLN8, ALOX12B, DOCK9, TAS2R40, PLK3, SCNN1G, CTDP1, CAPN11, SLC4A7, MAEA, TCEA3, MMP1, ZNF649, ZBTB48, CDH13, BFSP2, CNR2, AOC3, MSMB, KCNJ8, KCTD1, DOCK4, ARL4A,
RAD51, IL17F, C3, OR51I2, SLC15A2, FAM167B, TMEM115, RAE1, KIR2DS2, TUG1, ICAM3, RDX, CITED1, SYNE3, MCF2L-AS1, CCL20, TRAV12-2, DDHD1, LINC00668, FAM66D, CSAG3, CSTA, TSSC4, DERA, FOXJ3,
RPL10, OR51B6, CBX8, ZFR2, ZDHHC13, APOBEC1, ELP2, MYH7, PRSS2, NCAPG, DOCK6, ANKRD29, DRC4, BTBD17, INPP4B, COLGALT2, KRT32, ORC1, ECM2, BTN3A3, RPS17, LYSMD1, ZFYVE28, MIEF2, GPALPP1,
LINC00526, ZMYM1, OOEP, USP54, ACTL6B, SNAP91, OR2A7, TPM2, CLEC14A, RIT1, RGS7BP, ZC3H6, CMTR2, SAAL1, RINT1, PKMYT1, SYT6, IL1R2, PTPRN, ACO2, FOXN3, ANO6, ESX1, EFNB3, BMP5,
OVGP1, NMB, ENPEP, TMEM67, ZNF646, SLC25A10, PRDM7, NTRK2, MSTN, YWHAE, RPS6KC1, AQR, CFHR4, DUSP4, SLC60A1, DNAJA2, OAS2, CERCAM, RNF186, PIP5KL1, CISD1, MAP3K7CL, ZKSCAN2, ZXDC, SELPLG,
CYYR1, KTI12, TAF9B, CYTOR, ARRDC3-AS1, LRRC69, LEP, KRTAP4-11
